Organism: Homo sapiens
Source: Enrichr library LINCS L1000 Chem Pert
Set type: genes differentially expressed after treatment with a drug or compound
Resource: https://clue.io/

Up-regulated or higher (96):
- EPHA3 (EPH receptor A3)
- DICER1 (dicer 1, ribonuclease III)
- APMAP (adipocyte plasma membrane associated protein)
- CA5BP1 (carbonic anhydrase 5B pseudogene 1)
- BMP15 (bone morphogenetic protein 15)
- AVP (arginine vasopressin)
- DCLK1 (doublecortin like kinase 1)
- ALAS1 (5'-aminolevulinate synthase 1)
- GNAI3 (G protein subunit alpha i3)
- PRCP (prolylcarboxypeptidase)
- IGFBP1 (insulin like growth factor binding protein 1)
- CDH17 (cadherin 17)
- CLASP2 (cytoplasmic linker associated protein 2)
- CD8B (CD8 subunit beta)
- WWC2 (WW and C2 domain containing 2)
- SLC25A5 (solute carrier family 25 member 5)
- COX7B (cytochrome c oxidase subunit 7B)
- CACNA1D (calcium voltage-gated channel subunit alpha1 D)
- APOE (apolipoprotein E)
- AKR1C3 (aldo-keto reductase family 1 member C3)
- TMEM223 (transmembrane protein 223)
- CACNG5 (calcium voltage-gated channel auxiliary subunit gamma 5)
- DHRS12 (dehydrogenase/reductase 12)
- CD44 (CD44 molecule (IN blood group))
- CCDC59 (coiled-coil domain containing 59)
- HFE (homeostatic iron regulator)
- EDEM3 (ER degradation enhancing alpha-mannosidase like protein 3)
- RPS6KA1 (ribosomal protein S6 kinase A1)
- BEST2 (bestrophin 2)
- LAMA1 (laminin subunit alpha 1)
- HTR3A (5-hydroxytryptamine receptor 3A)
- ZWINT (ZW10 interacting kinetochore protein)
- POGLUT2 (protein O-glucosyltransferase 2)
- MTERF3 (mitochondrial transcription termination factor 3)
- CCR1 (C-C motif chemokine receptor 1)
- BTD (biotinidase)
- CLEC4A (C-type lectin domain family 4 member A)
- CCKBR (cholecystokinin B receptor)
- SPAG7 (sperm associated antigen 7)
- MARF1 (meiosis regulator and mRNA stability factor 1)
- CCR9 (C-C motif chemokine receptor 9)
- NPY (neuropeptide Y)
- EPS8L1 (EPS8 signaling adaptor L1)
- FGF18 (fibroblast growth factor 18)
- NFIB (nuclear factor I B)
- DKK3 (dickkopf Wnt signaling pathway inhibitor 3)
- CEP85 (centrosomal protein 85)
- TLN1 (talin 1)
- CCDC144A (coiled-coil domain containing 144A)
- CRH (corticotropin releasing hormone)
- CDC14B (cell division cycle 14B)
- DNMT3L (DNA methyltransferase 3 like)
- GOLGA1 (golgin A1)
- HAVCR1 (hepatitis A virus cellular receptor 1)
- AURKA (aurora kinase A)
- CCNA1 (cyclin A1)
- ZNF862 (zinc finger protein 862)
- LEPR (leptin receptor)
- HLA-DRA (major histocompatibility complex, class II, DR alpha)
- TJP1 (tight junction protein 1)
- ACOT11 (acyl-CoA thioesterase 11)
- CILP (cartilage intermediate layer protein)
- PTPRC (protein tyrosine phosphatase receptor type C)
- SERPINA6 (serpin family A member 6)
- MAP3K4 (mitogen-activated protein kinase kinase kinase 4)
- TAF7L (TATA-box binding protein associated factor 7 like)
- APOA1 (apolipoprotein A1)
- C11orf71 (chromosome 11 open reading frame 71)
- KCNS3 (potassium voltage-gated channel modifier subfamily S member 3)
- GHR (growth hormone receptor)
- ETAA1 (ETAA1 activator of ATR kinase)
- ELP4 (elongator acetyltransferase complex subunit 4)
- CHMP6 (charged multivesicular body protein 6)
- P4HTM (prolyl 4-hydroxylase, transmembrane)
- ADCK2 (aarF domain containing kinase 2)
- EPB41L1 (erythrocyte membrane protein band 4.1 like 1)
- C10orf95 (chromosome 10 open reading frame 95)
- NRG1 (neuregulin 1)
- FRS2 (fibroblast growth factor receptor substrate 2)
- ENPP1 (ectonucleotide pyrophosphatase/phosphodiesterase 1)
- C1QB (complement C1q B chain)
- STUM (stum, mechanosensory transduction mediator homolog)
- CDKN2A (cyclin dependent kinase inhibitor 2A)
- OGFOD1 (2-oxoglutarate and iron dependent oxygenase domain containing 1)
- PAGR1 (PAXIP1 associated glutamate rich protein 1)
- HIC2 (HIC ZBTB transcriptional repressor 2)
- C1QA (complement C1q A chain)
- GADD45A (growth arrest and DNA damage inducible alpha)
- XK (X-linked Kx blood group antigen, Kell and VPS13A binding protein)
- MAGEB2 (MAGE family member B2)
- AKR1C2 (aldo-keto reductase family 1 member C2)
- ANKRA2 (ankyrin repeat family A member 2)
- PLS1 (plastin 1)
- H3C11 (H3 clustered histone 11)
- CALCRL (calcitonin receptor like receptor)
- RIPOR1 (RHO family interacting cell polarization regulator 1)

Down-regulated or lower (108):
CD84, CYP1A1, MOG, GPATCH8, AASDHPPT, PIGB, ZSCAN12, BLOC1S1, HILPDA, BPHL, MBNL2, PDE4DIP, LINC01565, ZNF93, CLIC3, NMT1, NUP93, CREB3L1, ARID4B, ACSBG1, UBE3C, BABAM2, SMNDC1, CLN3, DMAC2L,
SHB, TUBB6, ZNHIT2, KCNJ13, AARSD1, EIF1, FZD1, ZNF783, CASP3, ERG28, FKBP4, ZNHIT6, OXCT1, DDX19A, ASGR1, CASP6, ZNF839, DMP1, EP300, ALDH4A1, ZNF84, GPR161, CCDC88A, ZRSR2, P2RY13,
CROCC, KCNJ14, ANKRD12, CDV3, DAXX, LYRM1, ZPBP, TRAPPC6A, EXT1, ZSCAN16, EIF3G, ZNF79, NAV2, HRH3, ACSL5, NUP133, HNRNPH2, GPR137, COMT, POLR1HASP, GUF1, PMM2, HESX1, NOSIP, CTF1,
CCNT2, SPTAN1, GABPA, ZNRF4, PCLAF, ALMS1, VPS72, ZNHIT1, B3GALT1, DENND3, JPT2, PAFAH1B1, CYP2A7P1, FHL1, BUB1, MYL9, ZP2, FBXO11, NUP210, CD81, AURKA, METRN, MPC2, PRDX6, C2CD2,
CHRNA4, CADM4, ZNHIT3, BRCA2, ZYX, CCHCR1, DPT, HLA-DRA

Set: CPC014 VCAP 6H-BRD-K75081836-10.0
